Organism: Homo sapiens
Source: Harmonizome dataset CMAP Signatures of Differentially Expressed Genes for Small Molecules
Set type: small molecule perturbation
Association: gene-small molecule associations by differential expression of gene following small molecule perturbation
Measurement: gene expression by microarray

Increased expression (100):
CCNT2 KRT15 ZNF224 GOLGA8A FSCN1 LAMP1 UCN RABGAP1 BCAM ATM BBS9 MYO1B VPS9D1 UBXN1 ZNF358 ARHGEF11 H4C6 GM2A ALMS1 RSU1 ZSCAN2 SLC24A1 IL6ST IFI27 FCMR
N4BP3 H3C1 DKK3 FAM30A CRAT DYNC1LI2 NF2 SLC13A3 MED18 PCDH7 CFLAR TNFAIP3 CSF1R TMT1A SRC MMP17 IRF2 IQCC SUZ12P1 SPPL2B KLHL24 ATP6V1B1 HNF4A CACNB1 TRIB2
RBP4 CEL WHRN LOC399491 GUSBP3 ATP6V0A2 BET1L LGALS9 PHF20L1 ECPAS FOXN3 DNAJA4 PLA2G2A CXADR IFI6 KLF13 TRAIP LSM4 ZFP36L1 GREB1 ASAP3 AHI1 CLCA2 CACNA1H NMT2
KMT2A ARC CNTNAP1 COPS7B DAPK2 DGCR8 MAFF KDM5A ATXN7L3B ABCA2 KCNIP1 KIAA0319L RHBDD3 IGHMBP2 RPL35A SIPA1 POLL NUMA1 GNL3L NEFL GK2 RPS11 BTBD8 KYNU AHR

Decreased expression (99):
- NDRG1 (N-myc downstream regulated 1)
- DDX54 (DEAD-box helicase 54)
- STEEP1 (STING1 ER exit protein 1)
- GNA13 (G protein subunit alpha 13)
- HYI (hydroxypyruvate isomerase (putative))
- SULT2B1 (sulfotransferase family 2B member 1)
- XYLT2 (xylosyltransferase 2)
- H2AC18 (H2A clustered histone 18)
- RPRM (reprimo, TP53 dependent G2 arrest mediator homolog)
- TPSG1 (tryptase gamma 1)
- PDK1 (pyruvate dehydrogenase kinase 1)
- WDCP (WD repeat and coiled coil containing)
- COPZ2 (coat protein complex I subunit zeta 2)
- FAN1 (FANCD2 and FANCI associated nuclease 1)
- ARFRP1 (ARF related protein 1)
- HTR1E (5-hydroxytryptamine receptor 1E)
- SPRY1 (sprouty RTK signaling antagonist 1)
- CCDC9 (coiled-coil domain containing 9)
- OCLM
- GCNT2 (glucosaminyl (N-acetyl) transferase 2 (I blood group))
- IPO8 (importin 8)
- ABHD17B (abhydrolase domain containing 17B, depalmitoylase)
- B3GNT4 (UDP-GlcNAc:betaGal beta-1,3-N-acetylglucosaminyltransferase 4)
- PCBP4 (poly(rC) binding protein 4)
- USB1 (U6 snRNA biogenesis phosphodiesterase 1)
- TAF4B (TATA-box binding protein associated factor 4b)
- GNA14 (G protein subunit alpha 14)
- RRAGB (Ras related GTP binding B)
- ALG12 (ALG12 alpha-1,6-mannosyltransferase)
- H1-0 (H1.0 linker histone)
- TCTN2 (tectonic family member 2)
- TMEM53 (transmembrane protein 53)
- SERPINA5 (serpin family A member 5)
- SCYL2 (SCY1 like pseudokinase 2)
- MYO1F (myosin IF)
- METTL16 (methyltransferase 16, RNA N6-adenosine)
- SEMA4A (semaphorin 4A)
- GCHFR (GTP cyclohydrolase I feedback regulator)
- MACF1 (microtubule actin crosslinking factor 1)
- FKBP5 (FKBP prolyl isomerase 5)
- AUTS2 (activator of transcription and developmental regulator AUTS2)
- RAB23 (RAB23, member RAS oncogene family)
- HIVEP3 (HIVEP zinc finger 3)
- QPCTL (glutaminyl-peptide cyclotransferase like)
- WFDC2 (WAP four-disulfide core domain 2)
- SRPX (sushi repeat containing protein X-linked)
- RSPH14 (radial spoke head 14 homolog)
- NPM3 (nucleophosmin/nucleoplasmin 3)
- IL12RB1 (interleukin 12 receptor subunit beta 1)
- RNF43 (ring finger protein 43)
- ITGA3 (integrin subunit alpha 3)
- IFT81 (intraflagellar transport 81)
- NEK11 (NIMA related kinase 11)
- LARP6 (La ribonucleoprotein 6, translational regulator)
- SP1 (Sp1 transcription factor)
- DYRK3 (dual specificity tyrosine phosphorylation regulated kinase 3)
- ZNF365 (zinc finger protein 365)
- DDB1 (damage specific DNA binding protein 1)
- MTCP1 (mature T cell proliferation 1)
- GLS2 (glutaminase 2)
- F3 (coagulation factor III, tissue factor)
- MBNL3 (muscleblind like splicing regulator 3)
- RAPGEF6 (Rap guanine nucleotide exchange factor 6)
- ZNF428 (zinc finger protein 428)
- CEP72 (centrosomal protein 72)
- TLN1 (talin 1)
- TRIM5 (tripartite motif containing 5)
- TUBA3C (tubulin alpha 3c)
- FRS2 (fibroblast growth factor receptor substrate 2)
- MSI1 (musashi RNA binding protein 1)
- USP27X (ubiquitin specific peptidase 27 X-linked)
- PLAC1 (placenta associated 1)
- REPS2 (RALBP1 associated Eps domain containing 2)
- PCDHB13 (protocadherin beta 13)
- CAMK4 (calcium/calmodulin dependent protein kinase IV)
- ZNF493 (zinc finger protein 493)
- SLC22A4 (solute carrier family 22 member 4)
- BCORL1 (BCL6 corepressor like 1)
- GTF2I (general transcription factor IIi)
- RIN2 (Ras and Rab interactor 2)
- MAP3K2 (mitogen-activated protein kinase kinase kinase 2)
- GEMIN8 (gem nuclear organelle associated protein 8)
- MBTPS2 (membrane bound transcription factor peptidase, site 2)
- MBOAT2 (membrane bound glycerophospholipid O-acyltransferase 2)
- SCN1B (sodium voltage-gated channel beta subunit 1)
- NECTIN3 (nectin cell adhesion molecule 3)
- PMCHL1 (pro-melanin concentrating hormone like 1 (pseudogene))
- ADGRE5 (adhesion G protein-coupled receptor E5)
- STRN (striatin)
- KLHL36 (kelch like family member 36)
- C14orf93 (chromosome 14 open reading frame 93)
- TSGA10 (testis specific 10)
- GRAMD2B (GRAM domain containing 2B)
- SLPI (secretory leukocyte peptidase inhibitor)
- ZNF205 (zinc finger protein 205)
- ZNF124 (zinc finger protein 124)
- HSD17B1 (hydroxysteroid 17-beta dehydrogenase 1)
- C1orf105 (chromosome 1 open reading frame 105)
- TNFRSF11A (TNF receptor superfamily member 11a)

Set: glycocholic acid-3315
